Repressor Blimp-1 Prdm1 Decidual GSE141612 1
Mus musculus, Enrichr library RNAseq Automatic GEO Signatures Mouse

Study: GSE141612
Set type: genes differentially expressed between conditions of a GEO RNA-seq study

Up-regulated or higher (250):
Lrrc25, Slc41a1, Ugt1a6a, Milr1, Rai2, Fgg, Pnoc, S1pr1, Hck, Cyth4, Nrip3, Lat2, Sp140, Plat, Rbpms, Fcgr1, H2-Aa, Tmem86a, Laptm5, Osr1, Ptprz1, Irf5, Il33, Nckap1l, Ighm,
Il10rb, Hmga1, Cx3cr1, Plek, Stom, Cd53, Pld4, Arhgap4, Gpr183, Aoc3, Sytl4, Ctsb, Eda2r, Pierce1, Cd74, Slc11a1, Ms4a6c, Tspan32, Def6, Cd209a, Slfn10, Arhgap20, Coro1a, Aif1, Arhgap30,
Calcb, Myo1f, Flt3l, Prrx1, Arhgap25, Slc22a6, Rorb, Ctxn1, Ugt1a7c, Emilin2, Azin2, Hs2st1, Ly86, Layn, Inpp5d, Comt, C1qa, Slc12a1, Pilra, Aldh3a1, Fndc5, Mllt3, Ppp2r2d, Tbxas1, Tasl,
Cxcl12, Cpped1, Ctss, Sla, Tnfsf13b, Calhm5, Hunk, Sh3kbp1, Tspan18, Ptger3, Cpxm1, Ptpn18, P2ry10b, Cd180, Card9, Lair1, Fgd2, Lilrb4a, Ramp2, Pde1c, Slc16a2, Ak1, Kcnk13, Slfn2, Pappa,
Rgs10, Lum, Ppp1r14a, Ppfia4, Psmb8, Cnn1, Chst11, Ciita, Dcn, Ngf, C1qc, C1qb, Pdp2, Ifi211, Bin2, Slc25a45, Rhobtb1, Mlkl, Inhbb, Magea9, Ddc, Ptprn, P2ry14, Slc40a1, Adcy9,
Rufy3, Apobec1, Cpz, Gna15, Cd300c2, Clvs2, Itga11, Adgre1, Clec12a, Tceal8, Rassf9, Nfam1, Tifab, Bex1, Mpeg1, Entrep1, Evi2a, Itga9, Was, Dkk3, Pltp, Slamf9, Itgam, H2-DMa, Cxcl1,
Rspo1, Zfp365, Rnf130, Cd300ld, Spi1, Arhgap32, Il13ra1, Mc5r, Enpep, Efna1, Lpxn, Ano3, Bcl2a1b, Lrig3, Pstpip1, Cd200r1, Pf4, Armcx6, Loxl2, Ccl9, C3ar1, Tifa, Arhgef5, Dock11, Cd52,
Vav1, Kcns3, Tcirg1, Klra2, Ppp2r5d, Susd3, Slc16a14, Mylk, Fn1, Dusp6, Tnfrsf11a, Fap, Thbs2, Bcl2a1d, Tap2, Pou2af3, Cdh6, Fga, Pid1, Palm, Ttc12, Lcp1, Slc6a2, Bid, Irf4,
Lcp2, Hpca, Arl11, Dpep2, Irag2, Serpine2, Tjp2, Rab13, Tnfrsf26, Arhgap5, Fcrl2, Plekhd1, Adamtsl1, Tspan13, Ldb2, Mdfic, Grb10, Hao1, Plbd1, Ptgis, Lilrb4b, Kctd17, Ermp1, Phactr1, Sigirr,
Ccdc80, Tnni2, Cald1, Tceal5, Fxyd1, Fkbp11, Insc, Dok3, Snap23, Hcls1, Vav3, Wdr72, Unc93b1, Ms4a6b, Gucy2g, Lif, Tbc1d2b, Ctbp2, Pik3cd, Tlr13, Ncf1, Mrc1, Crtam, Ifnar2, Ednra

Down-regulated or lower (250):
2410137M14Rik, Aass, Abca1, Acadsb, Acot2, Adamts5, Adcy5, Adgra2, Adora2b, Adra2c, Ak5, Alcam, Aldh1b1, Aldh9a1, Alpk3, Alppl2, Ank2, Ankra2, Anln, Appbp2, Arb2a, Arg2, Arhgef6, Asl, Atp12a,
Atp1b1, Atp2b1, Bahd1, Bcar1, Bcor, Bdh1, Bdkrb2, Bik, Bmp4, Bmp6, C1qtnf12, Cbx4, Ccdc14, Ccdc141, Ccng2, Cd55, Cd82, Cd9, Cdc14a, Cdc42bpa, Cebpa, Celf4, Chga, Cidea, Cited2,
Clcn3, Cldn12, Clip1, Cnn3, Cpt2, Crispld1, Cyp2s1, D5Ertd579e, Dgat2, Dip2a, Dlk2, Dnmbp, Rho, Echdc3, Eci2, Edn2, Ehbp1, Ell2, Elovl2, Epn3, Eps8l2, Erbb3, Exph5, Fam107b, Fam117b,
Fgfr3, Fmnl2, Fmo1, Fmo5, Fndc9, Fntb, Foxq1, Gabrb1, Gata2, Gcnt2, Gjb3, Gjb5, Glrx, Glul, Gm266, Gm2a, Gpat3, Gpld1, Gprc5b, Gsdmd, Hacl2, Hcar2, Hip1r, Hopx, Hsf2,
Htr1b, Idh1, Ifrd1, Igsf9b, Il13ra2, Il1rl2, Itga3, Jade3, Kcna1, Kcnd2, Kcnip3, Kctd11, Kctd12, Kctd19, Kif13a, Kif27, Kiss1r, Klc1, Klf15, Kmt5a, L1td1, Leprotl1, Limk1, Liph, Lonrf3,
Lpar1, Lrat, Lrp8, Lrrc8e, Lrrfip1, Lsamp, Lvrn, Map1a, Map2, Mbnl1, Mctp2, Meox2, Mfap3l, Mgat3, Mims2, Mindy3, Mmd2, Mn1, Morc4, Msh2, Msi2, Mtm1, Muc13, Mxd1, Mxi1,
Myo1b, Nab1, Nags, Nfe2l3, Nfkbia, Nnat, Arc, Notum, Nr2f1, Nr2f2, Nt5c3, Otulinl, Pak4, Pard3, Pcsk6, Pcyt1b, Pdlim3, Peli1, Phip, Phldb3, Pi16, Pik3c2a, Pitrm1, Pkib, Pkp2,
Plcb1, Pld1, Plekhg4, Plpp6, Plppr5, Pnpla8, Polg, Pon2, Ppfia2, Ppm1d, Ppm1k, Ppp2r3a, Prdm1, Prkci, Prkd1, Prl3c1, Prl6a1, Prrg1, Ptpru, Pura, Pxdc1, Radil, Rasgef1b, Reep2, Rem1,
Retn, Rgs2, Rnf141, Rpia, Rps6ka5, Rragd, Rspo2, Sack1e, Scarb1, Sec62, Sema3e, Sertad2, Sestd1, Sfmbt2, Sgpp1, Sh3bp5l, Sh3tc2, Slc25a13, Slc25a29, Slc25a47, Slc36a3, Slc38a2, Slc41a2, Slc45a3, Slc4a4,
Slc68a1, Slc9a2, Slit1, Sms, Smtnl2, Spata9, Sphk2, Stard10, Stra6, Stxbp3, Suco, Syde2, Tacstd2, Tent5b, Tll2, Tmem114, Tmem45a, Tnnc1, Ubxn7, Vnn1, Wfdc6a, Wnt6, Zfp516, Zfp57, Zfp711
